ZF-TF 115/fulvestrant GSE27444 mcf7:26
Homo sapiens, Enrichr library MCF7 Perturbations from GEO

Study: GSE27444
Set type: genes differentially expressed in MCF7 cells after a perturbation
Resource: http://www.ncbi.nlm.nih.gov/geo/

Up-regulated or higher (220):
ABCG2 ACSF2 ACTR3 AKR1B10 AKR1C1 AKR1C2 AKR1C3 ALDOA ANXA1 APOD ARPC1B ARPC2 ATP1B1 ATP5F1E ATP5ME ATP5MG ATP5MJ ATP5MK ATP5PD ATP5PF ATP6V0E1 B2M BCAS3 BEX3 BPGM
BTF3 CCNG1 CD24 CD36 CD63 CEACAM6 CEBPB CHCHD10 CLU COX4I1 COX5B COX6A1 COX6B1 COX7A2 COX7B COX7C COX8A COXFA4 CSRP1 CTHRC1 CTSH CYBA DCAF6 DCUN1D5 DDC
DDIT4 EEF1A2 EEF1B2 EEF1D EEF1G EIF3H ELOB EPB41L4A-AS1 ETFA FBP1 FZD8 G6PD GAPDH GPI GRN GULP1 H3P6 HIGD2A HINT1 HNRNPA3 HOMER3 HPRT1 HSBP1 HSP90AA1 HSPE1
ID1 ID3 IDH1 KRT80 KRT81 LASP1 LDHA LDOC1 LGALS1 LGALS3 LOC100505937 LOC645722 LOXL1 LXN LY6E LYSMD2 MAL2 MGLL MPHOSPH6 MPZL2 MRPL33 MT-CO2 MT-ND4 MUCL1 MYL12B
NDUFA1 NDUFA13 NDUFAB1 NDUFB1 NDUFB2 NDUFB5 NDUFS5 NEDD8 NELL2 NFKBIA NME1-NME2 NME7 NQO1 NR2F2 OLFML3 OST4 PABPC1 PABPC3 PAPSS2 PFDN4 PPT1 PRDX1 PRDX5 PSME1 PSME2
PTTG1IP RCN1 RPL10A RPL11 RPL13A RPL13AP6 RPL14 RPL17 RPL18AP3 RPL19 RPL22 RPL23 RPL23A RPL24 RPL26 RPL27 RPL27A RPL28 RPL29 RPL3 RPL30 RPL31 RPL34 RPL35 RPL35A
RPL36A RPL38 RPL39 RPL5 RPL9 RPLP2 RPS11 RPS12 RPS13 RPS14P3 RPS16 RPS18 RPS19 RPS20 RPS23 RPS25 RPS27 RPS27A RPS29 RPS5 RPS7 RPS8 RPS9 RPSA RTN4
S100A11 S100A13 S100A9 S100P SAT1 SCG2 SDCBP SEC22B SERF2 SH3BGRL SIVA1 SLIRP SNHG29 SNHG6 SNRPG SOD1 SPANXB1 SPANXC SRI SSR4 TARP TAX1BP3 TEX2 TGFBI TMA7
TMEM59 TMSB4X TNFAIP8 TNFRSF12A TPD52 TPT1 TSTD1 TUFT1 TXNIP TXNRD1 UBA52 UBB UBE2QL1 UGP2 UQCR11 UQCRH UQCRQ VAMP8 ZFAS1 ZNF217

Down-regulated or lower (380):
KPNB1 TPD52L1 SF3B4 BRIP1 SLC38A1 ATP6V0C PSMC1 RCC2 TPBG TFRC KRT18 HSP90B1 CYB561 DAP RAD23B XBP1 RBBP8 PTGES3 PSMD14 GATA3 CEP15 GLUL CLTC NHP2 TUBG1
EIF4H KARS1 MORF4L2 MIR1244-3 GNA13 DHX15 PTMA COX6C TMED10 YBX1 PRC1 UBA1 VKORC1 TMEM14C IFIT1 DUT SNRPA1 TUBB AP3S1 GDI2 DNMT1 YWHAG GNB2 CDH1 TOB1
LMNB1 ADRM1 SULF2 CCT3 LAPTM4B SCD RBMX SFN ARL8B CCT2 DNAJA1 HNRNPA2B1 HMGN3 PSMA4 SIAH2 JUND PRDX3 ACTB RPL4 LINC00052 BLVRB UBE2S BUB3 IGFBP4 STUB1
EEF1A1 SH3BP5 HYOU1 ATIC HLA-A UBE2C NPM1 HMGB1 HACD3 PARD6B EIF4A3 TAGLN2 SRM PTTG1 HSP90AB1 GET1 PGAM1 CFL1 BAMBI GLA SLC35B1 VCP IFI27 MEST TSKU
H2AZ1 RPN2 RAB5IF LOC100506847 HSPA1A SEPHS2 RHOBTB3 PRXL2A SEC16A NAT1 EIF4G1 SET RNASEH2A CDC25B TUBA1B CANX EEIG2 PA2G4 DDX5 RRM2 GGH CDV3 NOL11 ZNG1A H2BC12
CCND1 C17orf58 KPNA2 NBPF14 NACA4P ZWILCH BASP1 ARMCX6 CS BRI3BP FDFT1 HMGN1 USP32 XPOT SYTL5 HNRNPH1 OSR2 INSIG1 PCLAF NUCLEOLIN RPL8 CELSR2 ADAR TRIM37 REEP5
HSPA8 EEF2 CSE1L PRR13 SLC39A6 PTBP1 KRT8 FASN SMC4 TMSB10 IRX3 ENOPH1 SPPL2A EIF4G2 STARD10 HMGB3 YME1L1 NRAS ISOC1 ASF1B MRFAP1 SEPTIN9 DDX39B EVL PSMD12
CD47 TMEM64 DCPH1 CBX3 TRIM28 MREG CTSD CA12 TRMT112 TUBB3 NMD3 CRYBG1 RAN MTHFD1 EPCAM PTP4A1 CPSF7 GINS1 HDGF MCM2 FBL IRS1 ACLY TUBB4B CDH12
SRP9 TFF1 CDK4 MSMO1 GDI1 SLC7A2 SNHG1 FADS1 IDI1 NBPF11 MLPH GREB1 TMEM164 DDX39A ANP32B CDK2AP1 H2AC6 MT-CO1 SGCG UHRF1 LAPTM4A TBC1D9 MRPL3 GNAS PCBP1
HSPB1 KRT19 RPL22L1 TUBA1C MIF SRP14 VDAC2 GPER1 NCOA3 CD99 P4HB H1-10 SRSF1 IGFBP2 EIF1 SLC6A14 RAD51C H2BC5 PCNA RAB8A MYOF RNPS1 TSEN34 MYO5C HSPA1B
SELENOS SLC38A2 IARS1 NPY1R HMGN2 MCM7 NOP10 CCDC47 RBBP7 UNG ELOVL2 DDX21 H2BC21 BZW2 IFI44 OPHN1 IFI44L SKA2 RPS2 IER3 PSMC5 PAICS CCT4 GRB2 UGCG
SETP4 SEMA3C PTP4A2 ZWINT BAG3 NAP1L1 TPX2 UBE4A NBPF10 SRSF2 H3-3B PKIB H2AJ DYNLL1 MAD2L1 RAD23A ENO1 NBPF9 CXXC5 MRPL24 TMED2 HSPB8 S100A16 PPDPF SFXN2
NPIPB5 H2BC12L IFI6 PKM PHB2 MT2A RAB31 DDR1 GSE1 GTF3C6 EIF4A1 TSPAN13 NRIP1 PTMAP5 MRPL49 SLC7A5 PRPF8 GTF2IP1 AARS1 HNRNPAB DHCR7 BRD2 RAD21 HNRNPA1 RPS26
SNRPB PDIA6 IFITM2 NELFCD ARL4A AMIGO2 ADNP NBPF15 HMGB2 IFITM3 TCEAL4 GGCT ELOVL6 CKS1B BCAS2 RACGAP1 ANXA9 ASS1 CALR TMEM14A TUBA1A PFN1 CALM2 FTH1P5 CSK
YWHAZ ABAT IRF2BPL UBE2T CDK5RAP3 ATP6AP1 CYP51A1 ISG15 HNRNPR SRSF9 USP32P2 MRPL51 TRMT5 PSMD4 DYNLT3 AGR2 HNRNPK COPS9 PRR11 NOP58 ACAT2 ANP32E SNRPD3 RPL6 NHERF1
FLNB SLC25A3 IFITM1 GFRA1 NONO
